CRCGN015_MCF10A_48H:M09
Homo sapiens, Harmonizome dataset Carcinogenome Chemical Perturbation Carcinogenicity Signatures

norethynodrel 11.14 um perturbation at 48 h in MCF10A (Carcinogenome)

Set type: small molecule perturbation
Association: gene-small molecule perturbation associations by differential expression of gene following small molecule perturbation
Measurement: gene expression by L1000 assay

Increased expression (11):
- MOK (MOK protein kinase)
- TIMM17B (translocase of inner mitochondrial membrane 17B)
- ANO10 (anoctamin 10)
- GFPT1 (glutamine--fructose-6-phosphate transaminase 1)
- FHL2 (four and a half LIM domains 2)
- ILK (integrin linked kinase)
- SCRN1 (secernin 1)
- RRS1 (regulator of ribosome synthesis 1)
- VGLL4 (vestigial like family member 4)
- TXNRD1 (thioredoxin reductase 1)
- ST6GALNAC2 (ST6 N-acetylgalactosaminide alpha-2,6-sialyltransferase 2)

Decreased expression (9):
- S100A8 (S100 calcium binding protein A8)
- CAB39 (calcium binding protein 39)
- ENOPH1 (enolase-phosphatase 1)
- ADH5 (alcohol dehydrogenase 5 (class III), chi polypeptide)
- POLR1G (RNA polymerase I subunit G)
- TCEAL4 (transcription elongation factor A like 4)
- COPS4 (COP9 signalosome subunit 4)
- PLS1 (plastin 1)
- STK25 (serine/threonine kinase 25)
